Gene list: AKT1_activemutant_216_GSE9484
Species: Homo sapiens
Database: Enrichr library Kinase Perturbations from GEO
Study: GSE9484
Set type: genes differentially expressed after knockdown, knockout, mutation or overexpression of the named gene
Resource: http://www.ncbi.nlm.nih.gov/geo/

Up-regulated or higher (300):
ABCB7, ACBD3, AIDA, AKT2, AMACR, AMBP, ANAPC1, ANAPC5, AP1M1, AP3B1, APOF, APOM, ARFIP2, ARPC5L, ATG12, ATP6V0E1, ATXN7L3B, BAX, BAZ1B, BMPR1A, BRAP, C8A, CASP8, CCNT2, CD302,
CD7, CD99L2, CDC20, CDS2, CDX2, CEMIP2, CFDP1, CFH, CFI, CHCHD3, CIZ1, CLIP1, CLTB, CLU, CNOT6, COMT, COPS3, CP, CPN2, CRYBG1, CSNK1D, CTSA, CXCR3, DDB2, DDX1,
DEK, DIS3, DLG1, DNAJB11, DNAJC13, DNAJC3, DNTTIP1, EHD3, EIF2AK2, EIF2B2, EIF4ENIF1, ELF3, ERBB3, ERI1, ERRFI1, EXT1, F10, F7, F8, F9, FBP1, FER, FETUB, FGB, FLCN,
FMR1, FRYL, FYRD1, GARS1, GFRA1, GINS1, GINS4, GOLGA4, GOLIM4, GPI, GPR146, GPS1, GUSB, H6PD, HAUS5, HAX1, HBS1L, HDLBP, HGS, HNRNPDL, HPS4, HS1BP3, HSP90B1, HYAL2, IBTK,
IFITM2, IL17RA, IL6R, INPP1, ISYNA1, ITIH1, ITIH2, ITIH3, ITIH4, JDP2, KLHDC2, KLHL21, KNG1, LAP3, LAPTM4A, LEPROTL1, LGALS8, LIMA1, LITAF, LRG1, MACROH2A1, MAD2L1, MAP3K20, MAPK1, MAPK13,
MCCC2, MED10, MET, MIOS, MPHOSPH10, MRE11, MRPL12, MRPS22, MTMR1, MTRR, MVB12A, MYCL, MYO18A, NBR1, NDC1, NEDD1, NFX1, NOPCHAP1, NSMCE1, NUBP1, NUP210, NUP88, OAF, ORMDL2, OSBPL9,
OSTF1, PABPN1, PALS1, PALS2, PAPOLA, PCCB, PCMTD1, PCNA, PCYOX1, PDIA3, PDPK1, PDS5A, PHYH, PIGM, PJA1, PLBD2, PLEKHA5, PLG, PLK4, PLXNC1, PMPCA, PNP, PNPT1, POLR3C, POLRMT,
PPARGC1A, PPP1R15A, PRDX1, PRKAB1, PRKAR1A, PROS1, PRXL2C, PSMB9, PTCD2, PTRH2, RAB10, RAB18, RAB4B, RACK1, RAD21, RAI14, RALGPS2, RANGAP1, RBBP7, RBMX, RBPMS, RETREG3, RFC4, RFC5, RHBDD1,
RNF26, RPA2, RPL13, RPL14, RPL26, RPL38, RPL6, RPL7A, RPL8, RPS10, RPS15, RPS15A, RPS20, RPS5, RPS8, RRM1, RRP1B, SAP18, SCAP, SCLY, SDC1, SDC2, SDHD, SEC14L1, SEC24C,
SEC24D, SERPINA10, SERPIND1, SERPINF2, SERPING1, SIKE1, SKAP2, SLC23A2, SLC30A5, SLC37A3, SLC39A14, SMPDL3A, SNRPD3, SNX19, SNX30, SOCS6, SOWAHC, SOX15, SPG21, SPIN1, SPSB2, SSR4, ST6GAL1, STAMBP, STYXL1,
SYVN1, TACC2, TBC1D15, TCF19, TCIRG1, TCN2, TENT5C, TEPSIN, TFR2, TGDS, THOC3, THRAP3, TIMM50, TMED5, TMED9, TMEM176A, TMEM176B, TMEM62, TMEM9B, TMX1, TNFRSF1A, TNRC6C, TRIP12, TRMT2A, TXNDC5,
UBALD2, UBE2V1, UBR2, UBR7, UCKL1, UGP2, URM1, USO1, USP53, VCF1, VIPAS39, VPS28, VPS41, VPS4B, VPS50, VPS72, VTI1A, VTN, WDR1, WDR83OS, WSB2, XRCC6, YY1, ZC3H11A, ZNF281

Down-regulated or lower (300):
ABHD5, ACADSB, ACP6, ACTL6A, ACTR2, ADSS2, AFG3L2, AGAP3, AGTPBP1, AHCTF1, AIFM1, AKAP1, ANKRD28, ANKRD40, AP2S1, APIP, APOOL, ASB6, ATAD2B, ATP5F1A, ATP5MF, ATP5MK, ATP5PD, ATP5PF, ATP5PO,
ATP6V0B, ATP6V0C, AUP1, BCAP31, BCKDHA, BHMT2, BIN3, BMP2, BNIP3L, BRK1, BTG1, C12orf43, C18orf32, C6orf136, CA1, CAMLG, CAPNS1, CAPZA2, CCSER2, CDK11A, CDK18, CDV3, CES1, CFLAR, CHUK,
CISD1, CLCN2, CLCN3, CLPP, CNEP1R1, CNIH1, CNOT3, COMMD1, COQ7, COX14, COX4I1, COX5A, COX6A1, CPSF2, CRADD, CS, CSTB, CUL7, CUTC, CWC15, CYB561D2, CYC1, DAZAP2, DCAF11, DCTPP1,
DDRGK1, DDT, DEPDC7, DERA, DGAT2, DNAJC15, DUS3L, DUSP16, DYNLL2, ECHS1, ECPAS, EDEM3, EDF1, EIF1AY, EIF3J, EMC4, EMC6, ETFA, FAM53C, FIS1, FNBP1, FXN, GABARAPL2, GFUS, GJB1,
GPHN, GPT2, GPX4, GSTA3, GSTM5, HAGH, HDHD3, HIBADH, HIGD2A, HINT3, HNRNPU, HNRNPUL1, HP1BP3, IDH3B, IDH3G, IFTAP, IK, ISCA1, ISOC1, IYD, KDELR1, KGD4, KRT8, LACTB, LAMTOR1,
LAMTOR4, LARP4B, MAP2K1, MCAT, MCEE, MED9, MIA2, MICOS10, MIX23, MKRN2, MOB1B, MRPL18, MRPL22, MRPL27, MRPL43, MRPL9, MRPS17, MRPS18C, MRPS24, MRPS33, MRPS7, MTCH1, MTFR1, MTIF2, MTX2,
MYORG, NAA30, NABP2, NAP1L1, NAPB, NAXE, NDRG2, NDUFA1, NDUFA2, NDUFA3, NDUFA5, NDUFB10, NDUFB11, NDUFB3, NDUFB5, NDUFB6, NDUFB8, NDUFC1, NDUFS1, NDUFS3, NDUFS6, NEDD8, NFIB, NIPSNAP1, NOP10,
NOP9, NR1H3, NUDT2, OARD1, OAZ1, OSGEP, PAK1IP1, PARK7, PCBP2, PCDH1, PCNP, PCYT1A, PDK2, PDZD11, PHF10, PHF23, PHPT1, PI4K2B, PLEKHJ1, POLR3GL, PPIA, PPM1G, PPP2R5A, PPP3CA, PRDX6,
PRELID3B, PSAP, PSMA2, PSMA4, PSMG1, PTGR3, PTP4A2, PUM1, PXMP2, RAB11A, RAB7A, RABAC1, RAP1GDS1, REX1BD, RGL3, RHOA, RNF115, RNF7, ROMO1, ROPN1L, RRAGC, RSPRY1, RUFY1, S100A1, S1PR1,
SACM1L, SBNO1, SDHA, SDHB, SEC14L4, SEMA4G, SEPHS2, SEPTIN1, SERPINF1, SET, SHARPIN, SHOC2, SIRT3, SLC19A2, SLC25A37, SLC25A5, SLC2A9, SLC35D1, SLC47A1, SLC67A1, SLIRP, SMDT1, SNAI3, SNF8, SNRPD2,
SNX3, SPNS1, SPOP, SPR, SS18L2, STRN3, STX5, SURF1, SYAP1, SYNGR2, TBCA, TBCB, THAP12, THEM4, TIAL1, TIMM13, TIPRL, TK2, TLE5, TMEM14C, TMEM208, TMT1A, TOM1, TRAP1, TRAPPC1,
TRAPPC5, TST, TXNRD2, UBAC1, UBE2D2, UBE2D3, UBE2L3, UBQLN4, UQCR11, UQCRB, UQCRC1, USP47, VEGFA, VTA1, WAC, WNK1, XPO7, YTHDF2, YTHDF3, ZBTB18, ZC3H10, ZDHHC16, ZFR, ZMYM5, ZRANB1
